Captopril_A-172
Homo sapiens, Harmonizome dataset Tahoe Therapeutics Tahoe 100M Perturbation Atlas

Captopril perturbation in A-172 cell line (Tahoe Therapeutics)

Set type: drug perturbation
Association: gene-drug perturbation associations by differential expression of gene following drug perturbation
Measurement: gene expression by RNA-seq

Increased expression (100):
TRIO, ABCA1, KCNMA1, DLG1, SLC39A11, NAV2, GBE1, MT2A, OGA, SLC25A37, ZEB1, FLNB, ATP13A3, SERPINE2, DST, SBF2, SIPA1L3, XPO1, ELL2, AKT3, SPAG9, CSTB, DCBLD2, BNIP3L, CCND1,
CDH13, P4HA1, SH3BP5, SETD5, RHOBTB3, GPC6, COL3A1, ESYT2, KLF7, MYOF, VIM, BACE2, PLAT, ITGA2, PLOD2, CD109, AGPAT5, CYLD, SPTBN1, USP34, AVL9, STC1, FNIP1, WDFY1, ARRDC3,
NFE2L1, ZNF292, PBX3, SDK1, RICTOR, NEDD4, LOXL2, MXI1, COL1A2, SQSTM1, NBAS, KMT2E, HIVEP2, NAP1L1, PRELID2, APBB2, COL8A1, MMP12, CAPN2, NCKAP1, CDK19, SEMA5A, NUCKS1, STK10, BHLHE40,
APAF1, C1orf21, MLLT10, TRPM7, ERRFI1, YWHAZ, NGLY1, SPIRE1, ITCH, MARCHF6, FBXL7, NPEPPS, WAC, ARL6IP1, YEATS2, KIF13A, SLC44A1, BRWD1, MSI2, FNBP1, TANC2, IGF2BP3, SERPINB6, PPP3CC, HIP1

Decreased expression (100):
- IGFBP3 (insulin like growth factor binding protein 3)
- TMSB10 (thymosin beta 10)
- GAPDH (glyceraldehyde-3-phosphate dehydrogenase)
- MAP1B (microtubule associated protein 1B)
- SPARC (secreted protein acidic and cysteine rich)
- PODXL (podocalyxin like)
- TIMP2 (TIMP metallopeptidase inhibitor 2)
- AHNAK (AHNAK nucleoprotein)
- FTH1 (ferritin heavy chain 1)
- POTEF (POTE ankyrin domain family member F)
- LOC112694756 (uncharaterized LOC112694756)
- ABL2 (ABL proto-oncogene 2, non-receptor tyrosine kinase)
- PKM (pyruvate kinase M1/2)
- GLIS3 (GLIS family zinc finger 3)
- TAPBP (TAP binding protein)
- COL5A1 (collagen type V alpha 1 chain)
- C1D (C1D nuclear receptor corepressor)
- COL5A2 (collagen type V alpha 2 chain)
- SLC38A2 (solute carrier family 38 member 2)
- ACTG1 (actin gamma 1)
- ACTN4 (actinin alpha 4)
- MX2 (MX dynamin like GTPase 2)
- EGR1 (early growth response 1)
- ITGA5 (integrin subunit alpha 5)
- FN1 (fibronectin 1)
- VCL (vinculin)
- UBC (ubiquitin C)
- GNB1 (G protein subunit beta 1)
- MCL1 (MCL1 apoptosis regulator, BCL2 family member)
- SEPTIN9 (septin 9)
- EIF1 (eukaryotic translation initiation factor 1)
- GOLGB1 (golgin B1)
- ASH1L (ASH1 like histone lysine methyltransferase)
- SP100 (SP100 nuclear body protein)
- RIGI (RNA sensor RIG-I)
- ENO2 (enolase 2)
- FBN1 (fibrillin 1)
- EXT1 (exostosin glycosyltransferase 1)
- LAMA5 (laminin subunit alpha 5)
- NCOR2 (nuclear receptor corepressor 2)
- POLR2A (RNA polymerase II subunit A)
- PML (PML nuclear body scaffold)
- RAB7A (RAB7A, member RAS oncogene family)
- ZSWIM6 (zinc finger SWIM-type containing 6)
- L1CAM (L1 cell adhesion molecule)
- EPAS1 (endothelial PAS domain protein 1)
- BSG (basigin (Ok blood group))
- IFITM3 (interferon induced transmembrane protein 3)
- ITGA3 (integrin subunit alpha 3)
- SRRM2 (serine/arginine repetitive matrix 2)
- LAMC1 (laminin subunit gamma 1)
- ISG15 (ISG15 ubiquitin like modifier)
- FADS2 (fatty acid desaturase 2)
- KPNA4 (karyopherin subunit alpha 4)
- HSP90AB1 (heat shock protein 90 alpha family class B member 1)
- LGALS1 (galectin 1)
- TGFB1 (transforming growth factor beta 1)
- TBC1D9B (TBC1 domain family member 9B)
- TXNRD1 (thioredoxin reductase 1)
- PIEZO1 (piezo type mechanosensitive ion channel component 1 (Er blood group))
- FLNA (filamin A)
- TUBB4B (tubulin beta 4B class IVb)
- WWTR1 (WW domain containing transcription regulator 1)
- RPS19 (ribosomal protein S19)
- TOR1AIP2 (torsin 1A interacting protein 2)
- PPDPF (pancreatic progenitor cell differentiation and proliferation factor)
- HSPB1 (heat shock protein family B (small) member 1)
- ATP5F1B (ATP synthase F1 subunit beta)
- PLEC (plectin)
- COL6A1 (collagen type VI alpha 1 chain)
- MEF2D (myocyte enhancer factor 2D)
- CANX (calnexin)
- TSC22D2 (TSC22 domain family member 2)
- SORBS2 (sorbin and SH3 domain containing 2)
- EEF2 (eukaryotic translation elongation factor 2)
- PALM2AKAP2 (PALM2 and AKAP2 fusion)
- IFI44 (interferon induced protein 44)
- P4HB (prolyl 4-hydroxylase subunit beta)
- IFITM1 (interferon induced transmembrane protein 1)
- DKK1 (dickkopf Wnt signaling pathway inhibitor 1)
- TLE4 (TLE family member 4, transcriptional corepressor)
- LENG8 (leukocyte receptor cluster member 8)
- FBXO11 (F-box protein 11)
- OASL (2'-5'-oligoadenylate synthetase like)
- HLA-C (major histocompatibility complex, class I, C)
- NPR2 (natriuretic peptide receptor 2)
- PHLDA1 (pleckstrin homology like domain family A member 1)
- EZR (ezrin)
- C6orf62 (chromosome 6 open reading frame 62)
- HLA-A (major histocompatibility complex, class I, A)
- IARS1 (isoleucyl-tRNA synthetase 1)
- COPA (coat protein complex I subunit alpha)
- CUL4A (cullin 4A)
- PPARD (peroxisome proliferator activated receptor delta)
- S100A11 (S100 calcium binding protein A11)
- LY6E (lymphocyte antigen 6 family member E)
- PCDH7 (protocadherin 7)
- TAGLN2 (transgelin 2)
- BMPR2 (bone morphogenetic protein receptor type 2)
- SLC38A1 (solute carrier family 38 member 1)
